# Cell-essential genes in CAL-51

Organism: Homo sapiens
Source: BioGRID ORCS
Library: Human CRISPR Library v.1.1 (CRISPRn, knockout, Cas9)
Format: Pool, negative selection
Genes scored: 17995
Analysis: BAGEL
Hit criterion: Score.1 (Bayes Factor) > 0.0
Study: Behan FM (2019), PMID 30971826

Genes with a Scaled Bayesian Factor (BF) greater than 0 were identified as fitness genes (hits) for this cell line in this CRISPR screen. The modified BAGEL analysis computed gene-level BFs by the sgRNAs by averaging them instead of summing them. A 5% FDR threshold was used.

Hits (1697):
SUMO2, USP17L5, CIAO3, POLR1F, SNRPE, VPS25, POLR2L, RPA1, AURKB, PSMA6, PSMB3, SNRPD3, ELOC, RPL37A, ERH, TAF1B, CDC27, DDX56, UBE2I, RPL31, RPL12, EIF6, RPL26, RPL36, POLR3K,
RPS7, RPS28, RPS23, RPS15A, RPL6, RPL34, RPL32, RPL3, RAN, NPIPA5, NDUFC2-KCTD14, LCE1E, DHFR, BCL2L2-PABPN1, SSU72, PRPF38A, ATP6V0C, RPL15, RPA3, RCC1, IMP3, SF3B5, POLR3F, ABCB7, RPS12,
NUTF2, TUBB, PHB2, KRR1, RRM1, DENR, CDC7, H2AC14, WDR77, NPM1, NOP58, ATP6V0D1, PSMA3, PLK1, POLD1, POLR3B, PRELID1, ARL2, H2BC3, GRWD1, DKC1, ATP6V1A, SRP19, MAD2L1, TINF2,
PSMA2, RPF2, DYNLRB1, ACTR2, RBMX, RPS20, POLR2A, PPWD1, HSPA9, CPSF3, PSMG4, RPL13, RPP21, NIFK, RANGAP1, RPL7, RPL5, CCND1, TANGO6, GPN2, INTS11, RPL27A, RPS5, HNRNPK, RPL18A,
H2BC9, PPAN, NSF, ACTL6A, UBL5, RGPD6, NARS1, COPS8, ALG2, DYNC1I2, WDR18, ADSL, MARS1, YRDC, PUF60, CENPK, RPS11, UBA52, RPL8, RPS16, KIF23, RPL30, SBDS, TRMT112, PKMYT1,
RPS13, PHB1, IARS1, RPL7L1, NAA50, RPL13A, CDC16, KNTC1, NUP155, GAPDH, DHDDS, GSPT1, RPS3, RPLP2, SF3B3, GINS1, EIF1AX, THOC2, TRNT1, NUBP1, CHEK1, EIF3F, IMPDH2, DHX37, RPS8,
RPS15, RPS14, SNU13, AARS1, SF1, ATP5F1B, NAPA, PAK1IP1, COX17, HEATR1, LAS1L, GTF2E1, VCP, SART3, POLR2F, RPS19, GTPBP4, RPSA, TUBGCP4, MAK16, NDUFA5, FAM86B1, EEF2, MRPL41, XRCC6,
MMS19, SNRPA1, RACK1, COPB2, PSMA5, DARS1, CTDP1, DTYMK, SNRNP25, PPIL4, CARS1, SPOUT1, U2AF1, SRSF3, NCAPD2, PSMB5, GNB1L, CDK1, NDOR1, TIMM9, TSR2, PSMA7, MARS2, RPL19, RHEB,
EIF4A3, ERCC3, NIP7, NUP160, YARS1, KIF11, ANAPC10, MED4, PRMT1, SARS1, MRPS34, LIAS, PRIM1, H2BC7, CSE1L, QARS1, SRSF7, GMPS, EXOSC6, SMC6, CFAP298, EIF3B, WEE1, DNLZ, RPP25L,
SNRPD2, MRPL28, USP39, NAT10, NCBP1, GTF3C5, KAT8, PRPF31, POLR2B, SOD1, TTC1, COX7B, RPL21, RPL10A, DHX9, PDPK1, ZWINT, RPL23, NOB1, RPL35A, ALG1, ORC6, IGBP1, RPS21, TUBE1,
PCID2, SNRPD1, DDX39B, EEF1A1, SRP9, LONP1, MCM6, OGT, ARF4, EIF3A, PRAMEF5, RPL11, SEC13, EPRS1, RRN3, CRNKL1, NOL7, EIF5A, NOL6, LSM7, OGDH, NEDD8, RRS1, ANAPC1, HSPA8,
MRPS35, LETM1, SMC4, PWP2, GYPE, LTO1, TOP2A, DONSON, MCM3AP, MSTO1, CIAO2B, SF3B6, FNTB, RPAP1, TERF1, DAD1, GATB, WDR43, MRPS25, KIN, CTCF, DCTN6, MDN1, RAD1, UBB,
PPIA, GTF2B, SRSF2, ACTB, GARS1, GINS4, SAMM50, COQ4, PSMC3, TUBA1B, ARIH1, DBR1, DDX54, UPF2, POLR3A, ATP5F1A, RPP30, GNL3, ISCA1, LUC7L3, NDUFS2, HAUS1, UTP20, GLRX3, MRPL34,
CSNK1A1, VMP1, RPLP1, H3C13, DDB1, SACM1L, FCF1, PRPF4, RABGGTB, PRELID3B, NSMCE2, NDUFB3, SARS2, RNF20, RIOK2, NUDT21, GINS2, TOP3A, ABCE1, RPL14, COPS5, UTP4, TSLIG1, CCT8, PLK4,
NOP56, SUZ12, DLD, NEDD1, TIMM23, BIRC5, CDIPT, HUS1, EIF2B3, ATP6AP1, RUVBL2, HDAC3, PCBP2, ZNG1A, WDR1, UXT, MRPS11, TIMM10, CENPM, POLR2D, CENPA, PCNA, ESPL1, CDC123, BRIX1,
MTIF2, RPL38, CCT4, PSMD2, CSNK2B, WDR33, DDX21, BUB3, TRIAP1, GTF3C4, NUCLEOLIN, RBM14, NDUFA13, PAICS, TUBG1, TUFM, EIF3I, LARS1, SRSF1, NUBP2, CLP1, HAUS7, POLA2, TWNK, CDC26,
XAB2, RFC5, RTCB, WARS1, EIF2B2, CDC20, NDUFB9, KARS1, EXOSC3, PHAX, SSRP1, MFAP1, ELOB, RPA2, TMEM242, GGPS1, CDK9, BUD23, FARSB, TP53RK, ATP5PB, CNOT3, MYC, SSX4, HJURP,
MRPL55, RPS4X, NXT1, MCM2, HMGCS1, THOC3, MRPS30, TAF1C, CCT3, DDX47, RPL17, KIF18A, SLC25A3, DNMT1, NDUFAF3, SNRPG, PLGLB2, SMU1, POLRMT, EIF2B4, SUPT6H, PSMB6, POP1, PSMD6, DNAJC11,
TUBD1, WDHD1, SDHD, ALG1L1P, RAE1, MAT2A, WDR75, MTG2, RBBP8, DCTN3, PRPF38B, NAA20, TAF1A, TNPO3, COPS2, RTEL1, PAM16, DDX18, CRCP, DDX28, METAP1, RFC2, TUT1, ATP6V1H, SUPT5H,
ACTR10, RPS9, ABT1, CEBPZ, RPL36A, RPL23A, VCY, TAMM41, TIMM13, SNRNP27, SPDL1, SDE2, RNF113A, EIF3G, TXNL4A, CDC73, DDX10, NMD3, PPP4C, PSMB2, EXOSC2, NSL1, AFG2B, BRF2, UTP25,
KRTAP5-10, PCBP1, QRSL1, MRPS21, GET1, DTL, DNAJA3, TICRR, NKAP, H2AC16, CKAP5, RPP14, MRPS6, PRPF19, MICOS10, NDUFA6, TFAM, THAP1, CLNS1A, SNRPB, TXNRD1, ACTR3, TOP1, SNW1, MRPS10,
IDH3A, TRAPPC3, PSMC4, COPB1, RSL1D1, NOP16, FARSA, GTF2A2, H2BC15, PWP1, NVL, POP4, INCENP, TUBA1C, SNF8, TOPBP1, NOPCHAP1, RBBP4, PES1, MRPL35, SAE1, ZBTB35, COA5, AHCY, UQCRQ,
PPP1CB, RPF1, TIMM22, IPO11, TRAPPC1, PMF1, PPP1R12A, POLR1C, PDRG1, CMPK1, ERCC2, PDCD11, ATP5F1D, SMC5, KPNB1, SLU7, EIF4A1, ISCU, DPH3, MRPL21, CENPW, MRPS18C, TUBGCP2, NUS1, TXN,
POLR2E, CDC42, TTC27, LAMTOR3, GTF2E2, NUP85, NPLOC4, NOL9, SDAD1, PGGT1B, RINT1, NDUFB7, SNRNP200, RCL1, PSMB4, AQR, NDUFA3, MRPL17, NDUFA8, CHCHD4, MED31, POLR1E, MRPL58, SPCS3, INTS9,
DIMT1, DUT, SLC9B1, RPL27, OIP5, VARS1, ORC1, CDC45, MRPL44, UFD1, DDX20, SNAPC4, RRP9, PPA1, DDX49, ARPC4, RACGAP1, ETF1, VCX2, METTL14, IPO13, LSM5, NUP50, SDHC, YARS2,
EXOSC4, POP7, MTBP, MED30, ZPR1, RAD54L2, LSG1, RPS24, CCNA2, MZT1, LSM3, MTOR, PFDN2, COX6C, TTI2, TRMT6, LSM4, SF3B4, ELP4, RAD51, AFG3L2, ISG20L2, CENPN, KRTAP9-4, PSMA4,
SYMPK, PPP2R1A, PCYT1A, WDR70, AAMP, COPE, BRF1, MED6, PIK3CA, UTP11, EIF2B5, LTV1, OSGEP, CPSF2, PTPMT1, SLC7A6OS, TAF1, GMPPB, RTF2, CAPZB, INTS6, NT5C3A, CYCS, THOC5, DHPS,
MED20, NDUFA9, UTP14A, UTP6, POLR2C, TELO2, RFC4, DHX16, FNTA, MRPL37, RPP38, MRPL4, IMP4, NDUFC2, SNAP23, PYROXD1, EIF5AL1, TOMM22, SUPT16H, LAGE3, PSMG3, ALDOA, TRNAU1AP, NDUFA11, CENPE,
GOSR2, PTBP1, H2BC4, CCNH, ATP5MG, RBBP5, NMT1, NRDE2, XRCC2, GTF2H2C, DDX52, LCE2A, CDIN1, EFTUD2, ATP6V1B2, MRPL43, PFN1, WDR82, TSR1, DHX15, ALYREF, SSBP1, NCAPH2, PSMD14, DAP3,
TCERG1, VMA22, TRAPPC8, NUP133, MRPL9, NOP14, RRP1, MCRS1, POLR1B, CDC37, SMC1A, HNRNPL, UROD, UBE2S, RPL18, TIMMDC1, POLR2G, NCBP2, RPL7A, RIOK1, PNPT1, MRPL47, POLD2, NHLRC2, NSA2,
DDOST, NDUFAB1, PDS5A, USPL1, TARDBP, KRTAP4-11, TIMELESS, HAUS8, DHFR2, PRAMEF6, DSN1, PSMD3, EIF3D, DEXI, DMAP1, H2BC5, TRAPPC5, RPS27A, AARS2, RTN4IP1, RRM2, UTP15, ANAPC4, NDUFS5, TTC4,
XRCC3, PHF10, CCDC59, MCM5, NDUFS1, CCT6A, AATF, RBX1, GRPEL1, WDR36, DARS2, UBTF, NOM1, SMARCB1, MCM4, EXOC3, EIF4E, HNRNPH1, TRMT5, HIGD2A, H2AC15, TBC1D3F, GAK, KRTAP5-11, PSMD7,
H2BC11, SEPSECS, PYURF, PRC1, MCMBP, YAE1, MPHOSPH10, ANKLE2, CRKL, BMS1, SETD1A, DR1, DCTN2, FEN1, ATP6V1G1, ELP2, HNRNPU, TEDC2, COPA, ENY2, RNMT, ZCCHC9, WDR3, DIS3, URI1,
UQCR10, UGT1A8, POLR2K, POLR3C, CCNK, INTS7, AIRIM, GTF3C2, SPC24, GOT2, DNAJC17, ANAPC2, RARS2, MDM4, PSMA1, CCT2, NELFCD, MFN2, NOL10, INTS2, DNM2, TBCA, NUF2, MED28, NOC2L,
KRTAP5-6, WDR25, HAUS5, NDUFS8, BCS1L, ELP3, INTS5, HTATSF1, STX18, EXOSC8, WARS2, POLR2H, ELL, NOL8, HYPK, RPIA, BDP1, ACTR6, TAF10, CHMP6, UBA2, MED22, TFIP11, MTREX, EIF2S3,
YBX1, TOMM40, NAPG, MEPCE, SCO2, METTL17, EBNA1BP2, GPN1, MRPL36, PPIL2, RNPC3, SASS6, PGS1, CHAF1B, INTS15, EXOSC7, COXFA4, MRPL27, PTPN11, UBE2D3, NDE1, UPF1, ARCN1, CACTIN, TSG101,
SNUPN, PSMD11, XRN2, SMARCA5, MRPL46, TFB2M, HAUS2, ELP6, CMTR1, ELP1, NDUFA1, TUBGCP6, UQCRFS1, CUL3, MRPL23, POLE, SS18L2, FTH1, GOLGA6A, IFITM3, OXSM, ALG14, TSFM, GEMIN4, NDUFV2,
POLE2, MCMDC2, PARS2, BYSL, XCL1, RMP24, COX6B1, DHX8, FECH, RBM17, VPS13D, FDXR, PDCD7, SF3A2, TPR, NRF1, EXOC1, MED11, GPX4, SAP30BP, TAF7, HCFC1, PMF1-BGLAP, PPP1R8, POLD3,
MRPS14, FDX2, SF3A3, CDC5L, CCT5, CDT1, NUDC, PPP1R2, RAD21, COG3, CCT7, GEMIN7, SPC25, TCEA1, SRSF11, RPL35, ARMC7, EIF4G1, MVK, LCE1A, SKIC8, EIF2S1, USP37, RPL28, WAC,
MAGOH, SPRTN, TAF8, COX20, H2BC13, LDHA, NPAT, GEMIN8, GPS1, NDUFB1, NSUN4, POLR3E, CCNF, HSD17B10, FASTKD5, GEMIN5, POLR2I, LIMS4, UTP23, TARS2, NDUFB8, ATRIP, TEX10, ZNHIT3, RRP15,
NGRN, NHP2, TRAPPC11, CPSF6, POLR1A, GFM1, KANSL2, SGO1, WDR83, ZNF593, EWSR1, RRP7A, DHX33, CCAR1, TBCB, PSMD1, RPLP0, NDUFB6, NGDN, PRP4K, FIP1L1, VHL, PSMB7, MRE11, ESS2,
HMGCR, RNF4, SNRPF, DDX59, KANSL3, CDAN1, MRPL38, GNL3L, IPO7, POTEJ, MTO1, XPO1, KANSL1, HEATR3, EFL1, DEFB103B, GUK1, CHMP3, TTF1, RPE, ARID2, SLC25A28, DDX41, MED21, TBCD,
NAA38, PABPC1, RABL2A, GLRX5, SOX17, COX5B, COX11, RAD51D, ITGAV, U2SURP, RBM25, RBM28, PSMD13, EXOSC9, CNOT7, CIAPIN1, SRF, AZI2, RPS10, MRPL50, RFC3, PISD, RAC1, MCM10, PINX1,
RAD17, KCMF1, RPTOR, H2AZ1, YJU2B, DYNC1H1, PLRG1, FSAF1, SRRT, URB2, TCP1, DDX27, NELFB, NDUFAF7, HSCB, DROSHA, SRP54, CFAP20, GTF2F1, PDSS1, ATP5F1C, LSM2, GPKOW, TRA2B, LSM10,
GTF2H1, CAD, ATXN10, GTF2H3, BCAS2, NELFA, CIAO1, MLST8, AURKA, LRPPRC, ARID1B, AP2S1, HAUS6, SMC3, AMD1, RBBP6, MCM3, NDUFV1, SCGB1C1, CINP, LARS2, SRFBP1, RRAGC, TFRC, UBE2D2,
ANAPC5, RSL24D1, LIN52, MDM2, EIF4G2, ALG13, PFDN4, DCLRE1B, HAUS3, INTS8, PSMC1, AKIRIN2, INTS10, MRPL11, KIF4A, MCPH1, NSMCE4A, ZNHIT6, TRIM49D1, MYBBP1A, MRPS28, ELP5, NDC80, GTPBP8, SSB,
UQCRB, TTI1, ADH5, LAMTOR2, MRPS2, PNO1, KCTD10, XRCC5, RMP64, MTRF1L, RPL22L1, ZNF830, SMARCE1, NDUFAF1, VCL, SF3A1, FBL, INTS1, KRTAP9-2, ERVW-1, NOL12, COX5A, CHMP4B, CSTF3, GTF3C3,
STRAP, PDE12, EED, USP7, SYS1, NDUFAF8, MASTL, RPL37, SEC61A1, MVD, BORA, AP2M1, NSMCE1, PAFAH1B1, NFU1, WDR5, MRPS12, POP5, DDX6, ATP6V1D, TAF1D, INTS4, EIF5, LSM6, EIF5B,
RPAP3, MIS18BP1, PPP1CA, INTS3, ALG11, UBAP1, SCFD1, SUDS3, PGAM4, SSX2, C19orf53, TEDC1, COX4I1, IPO9, SLC25A26, TYMS, DPY30, CDCA5, RB1CC1, ORC3, SNRNP70, AKTIP, NCAPG2, RRAGA, HCCS,
ATP6V1C1, C12orf75, POM121C, MRPS23, ZRANB2, EXOC2, SLC31A1, FBXO5, RNGTT, CTAG1B, PRB4, GTF3C1, TARS1, DCTN5, SIN3A, ACTR3C, SNRNP40, TEFM, TRUB2, PA2G4, NDUFAF5, GTF2A1, ZBTB17, PREB, ZNF91,
729574, YY1, DPAGT1, LCE3D, SRPRB, ULBP2, TOMM20, MRPL48, INTS14, MRPS17, CUL1, AIFM1, SNAPC3, EMC3, CTPS1, CLSPN, PPA2, PMPCA, ANKRD36, TCEAL7, PTCD3, BTAF1, RFK, GTF2IRD2B, CENPI,
MRPL53, ORC4, PSMD12, SRCAP, CDCA8, RFT1, SURF6, RUVBL1, CTR9, EMC7, BACC1, EIF3M, SRBD1, NAF1, NDUFB5, EXOSC5, THOC7, PFDN5, BRCA2, DHX36, GABPB1, ARGLU1, PTPN23, ECT2, NRBP1,
GGTLC2, TRRAP, IL9R, H2AC17, CDC6, PPP3R1, RAD9A, CTNNBL1, POLR2M, NLE1, DGCR8, SERBP1, SMG5, DLST, LCE2C, RPL22, KRTAP4-2, TMSB15A, ANKRD11, EIF3E, PRB1, PRPF8, THOC1, CCDC12, FKBP1A,
MED27, RBMX2, CDK7, H3-4, H2BC8, UQCRC1, SPDYE1, EIF2S2, GINS3, LYZL2, ARHGEF9, MRPS18A, MTG1, RNASEH2A, RPN1, RAB28, TPRKB, SENP6, MBTPS2, MRPL45, AP1S2, VPS72, H3C14, MRPS22, MPHOSPH6,
ATAD1, ATP6V0B, C9orf78, AP3S1, ATP6V1E1, MRPL19, PABPN1, NCAPH, WDR12, ACIN1, IBA57, MRPS26, ZNG1C, ISCA2, CDK11A, IDI1, TCOF1, ARHGAP29, HSP90B1, ZNF441, MED26, NAA15, NDUFC1, MED7, HMGA1,
COG8, GTF2H2, PTK2, ATP5PO, RNPS1, SF3B2, DBF4, ZNHIT1, ZNF574, NAA25, NOP9, MAGOHB, GET3, H2AC6, RPS19BP1, UGT2A3, ICE1, SPCS2, GTF3A, ENO1, KIF14, TAF2, NUP214, NCAPG, NCAPD3,
MRPS27, PSTK, ATP5PD, RMND1, NUDCD3, RPS18, SON, PUM3, TMA16, NDUFB4, KTI12, ASH2L, SHQ1, RBM8A, NDUFS3, ATF4, U2AF2, PDSS2, DCPS, RMI1, POTEI, ZNF436, TUBGCP5, GNL2, EHMT2,
AASDHPPT, IER5L, RPS6, TXNL1, MAX, UTP18, PELP1, GADD45GIP1, NFATC2IP, POLG2, F11R, ZNF407, MED17, RARS1, TUBGCP3, RTTN, FXN, TRMT61A, VMA21, SMG7, CARS2, TRAPPC2, SLC39A10, TLK2, COQ2,
TRIM61, HNRNPA1, PFDN1, KRTAP19-7, POLR1G, POLG, SLC35B1, DDX24, SNX6, MECOM, TRAIP, SPANXA2, GNG5, DNTTIP2, CWC22, VIRMA, METTL16, RBM19, KRTAP5-3, PIK3C3, ISY1-RAB43, H2AB1, SUPT4H1, SUGP1, RANBP1,
HNRNPC, SLC39A7, DOLK, SNRPB2, MRPL32, TBCE, COQ7, PRPF39, NOC3L, PRPF18, CYC1, GBF1, KLRC2, H2AC12, IMMT, KRT8, SNAPC1, TMEM258, BOP1, PRPF6, TMA7, NME6, SRSF10, GET4, KRTAP5-8,
SLIRP, CHERP, GTF2IRD2, NDUFB2, OPA1, TSEN2, FAR2, IARS2, MCTS1, KLF5, COG4, PAF1, PGD, PELO, DDX11, THAP5, STIL, PNN, POT1, LSM14A, LIMS3, SFPQ, MALSU1, PGK1, UQCC1,
DDX1, PET117, FRA10AC1, PRRC2A, OLA1, H2AJ, CLTC, NDUFS7, ANAPC11, RAD51B, URB1, EIF3H, DYNLT1, FCGR1BP, NUBPL, SDHB, ST13, CKS2, MRTO4, KRABD4, KAT7, TAF12, FBXO11, CTU1, DDX46,
SOD2, SRP72, LCE2D, BARD1, RASA4B, MALL, IFNW1, PGAP6, VPS18, LCE1F, ZNF217, GEMIN6, ACTR1A, ORC2, TSLIG3B, WDR55, MST1, YKT6, EIF3J, LCE2B, MRPL3, COX7C, TIPIN, PHF20, KRT86,
BRD4, ADAT3, TSEN34, MED14, EEF2KMT, DNAAF10, CBX3, PIK3CB, NOP10, NUP98, GFPT1, ZNF622, ATP5MGL, MRPS9, TGS1, NUP62, C14orf39, DDX5, RRAS2, CELSR2, PCNT, PRPF40A, COX15, VPS35, ISYNA1,
CHTF8, TRIP13, MMS22L, CDK4, NELFE, THOC6, MRM2, DSCR4, EIF3C, ODF2L, BNIP1, DMRTC1, OTOP1, PRDX3, PGM3, SRRM1, KNL1, FAM168A, IL18, CMTR2, TMEM126B, FAM86C1P, VPS29, CENPT, DMAC1,
NAA10, TBCC, NDC1, IGLON5, ARFRP1, MIPEP, SDHA, AKR1B15, COA3, RHOQ, NUFIP1, SDHAF2, PRRC1, PSMC6, MTPAP, ZNF486, GGTLC1, EARS2, HEPN1, TVP23C, GAR1, ACAP2, ELF2, POLA1, RCC1L,
AGAP6, NAE1, DNAJC8, FRG2B, SMC2, KRTAP4-5, MRPL13, TCAF1, NFYB, FAM91A1, COQ3, MRPL2, LARP1, ECD, BOD1L1, MAGED4, YAP1, MRPL14, ZNF335, MCM7, RTRAF, PSMD4, DNAAF5, ILF2, KRTAP21-1,
ZMYND11, INTS13, BCLAF1, ZFX, EEF1G, SPATA31A3, DDX23, MRPL24, WBP1, SMNDC1, CAP1, OSBP, MRPS33, INO80, KRTAP5-1, VCF2, UVRAG, CHMP2A, ZNF207, BAP1, SERPINB4, CRCT1

Cells: CAL-51 (Breast Adenocarcinoma Cell Line)
Setup: Timecourse, 14 Days
Phenotype: cell proliferation
